Screen: Increased/decreased resistance to virus in Calu-3, Virus: SARS-CoV-2 (isolate USA-WA1/2020) 0.02 MOI
Species: Homo sapiens
Database: BioGRID ORCS
Description: A genome-wide CRISPR knockout screen was carried out in human Calu-3 cells exposed to the SARS-CoV-2 coronavirus to identify enriched proviral gene hits (positive scores) and depleted antiviral gene hits (negative scores). This screen identifies host factors important for the wild type SARS-CoV-2 coronavirus.
Cells: Calu-3 (Lung Adenocarcinoma Cell Line)
Setup: Virus Exposure, 9 Days, Virus: SARS-CoV-2 (isolate USA-WA1/2020) 0.02 MOI
Phenotype: response to virus
Library: Brunello (human) (CRISPRn, knockout, Cas9)
Format: Pool, positive and negative selection
Genes scored: 19114
Analysis: MaGeCK
Hit criterion: Score.1 (Log2FC) > 0.0 AND Score.2 (FDR) < 0.45 OR Score.1 (Log2FC) < 0.0 AND Score.3 (FDR) < 0.075
Study: Israeli M (2022), PMID 35469023

Hits (16):
- ACE2 (angiotensin converting enzyme 2): Log2FC 3.19
- UGT2A3 (UDP glucuronosyltransferase family 2 member A3): Log2FC 2.79
- SAMSN1 (SAM domain, SH3 domain and nuclear localization signals 1): Log2FC 2.73
- TTBK2 (tau tubulin kinase 2): Log2FC 2.53
- WDFY2 (WD repeat and FYVE domain containing 2): Log2FC 2.44
- CHMP2B (charged multivesicular body protein 2B): Log2FC 2.3
- GATA6 (GATA binding protein 6): Log2FC 2.23
- CMBL (carboxymethylenebutenolidase homolog): Log2FC 2.09
- ZCCHC17 (zinc finger CCHC-type containing 17): Log2FC 2.08
- DOP1A (DOP1 leucine zipper like protein A): Log2FC 2.04
- CUL5 (cullin 5): Log2FC 1.9
- CANX (calnexin): Log2FC 1
- DEFB115 (defensin beta 115): Log2FC 0.124
- DCDC1 (doublecortin domain containing 1): Log2FC -2.54
- FYCO1 (FYVE and coiled-coil domain autophagy adaptor 1): Log2FC -4.62
- MMP23B (matrix metallopeptidase 23B): Log2FC -5.24
